CAY-10397-7082
Homo sapiens, Harmonizome dataset CMAP Signatures of Differentially Expressed Genes for Small Molecules

Set type: small molecule perturbation
Association: gene-small molecule associations by differential expression of gene following small molecule perturbation
Measurement: gene expression by microarray

Increased expression (99):
- ABCA12 (ATP binding cassette subfamily A member 12)
- ALDH1B1 (aldehyde dehydrogenase 1 family member B1)
- APP (amyloid beta precursor protein)
- ARFRP1 (ARF related protein 1)
- ARL4C (ARF like GTPase 4C)
- ATP6V0E1 (ATPase H+ transporting V0 subunit e1)
- AXIN1 (axin 1)
- BIRC7 (baculoviral IAP repeat containing 7)
- BRAP (BRCA1 associated protein)
- C21orf91 (chromosome 21 open reading frame 91)
- CABIN1 (calcineurin binding protein 1)
- CABYR (calcium binding tyrosine phosphorylation regulated)
- CACTIN (cactin, spliceosome C complex subunit)
- CAMSAP1 (calmodulin regulated spectrin associated protein 1)
- CHAC1 (ChaC glutathione specific gamma-glutamylcyclotransferase 1)
- DCTN1 (dynactin subunit 1)
- DIP2A (DIP2 acetate--CoA ligase A)
- DRC8 (dynein regulatory complex subunit 8)
- EGFR (epidermal growth factor receptor)
- EHBP1L1 (EH domain binding protein 1 like 1)
- EHMT2 (euchromatic histone lysine methyltransferase 2)
- ELOVL2 (ELOVL fatty acid elongase 2)
- EPHB3 (EPH receptor B3)
- EPHX2 (epoxide hydrolase 2)
- FADS2 (fatty acid desaturase 2)
- FANCA (FA complementation group A)
- FBXL2 (F-box and leucine rich repeat protein 2)
- FBXO2 (F-box protein 2)
- FBXW7 (F-box and WD repeat domain containing 7)
- FCF1 (FCF1 rRNA-processing protein)
- FOSL1 (FOS like 1, AP-1 transcription factor subunit)
- FSCN1 (fascin actin-bundling protein 1)
- GALC (galactosylceramidase)
- GLIPR1 (GLI pathogenesis related 1)
- GPR157 (G protein-coupled receptor 157)
- GSTA4 (glutathione S-transferase alpha 4)
- H1-3 (H1.3 linker histone, cluster member)
- HABP4 (hyaluronan binding protein 4)
- HDGFL3 (HDGF like 3)
- HEY2 (hes related family bHLH transcription factor with YRPW motif 2)
- HIGD2A (HIG1 hypoxia inducible domain family member 2A)
- HK2 (hexokinase 2)
- HLA-G (major histocompatibility complex, class I, G)
- HTR1E (5-hydroxytryptamine receptor 1E)
- HYAL2 (hyaluronidase 2)
- IGHMBP2 (immunoglobulin mu DNA binding protein 2)
- INF2 (inverted formin 2)
- INPP5K (inositol polyphosphate-5-phosphatase K)
- IRF2BP1 (interferon regulatory factor 2 binding protein 1)
- KAZALD1 (Kazal type serine peptidase inhibitor domain 1)
- KCTD15 (potassium channel tetramerization domain containing 15)
- KDM6A (lysine demethylase 6A)
- LMNA (lamin A/C)
- MALT1 (MALT1 paracaspase)
- MAN2A2 (mannosidase alpha class 2A member 2)
- MFHAS1 (multifunctional ROCO family signaling regulator 1)
- MICAL1 (microtubule associated monooxygenase, calponin and LIM domain containing 1)
- MMP9 (matrix metallopeptidase 9)
- MVK (mevalonate kinase)
- MYOF (myoferlin)
- NF2 (NF2, moesin-ezrin-radixin like (MERLIN) tumor suppressor)
- NOP14-AS1 (NOP14 antisense RNA 1)
- NPM3 (nucleophosmin/nucleoplasmin 3)
- NR6A1 (nuclear receptor subfamily 6 group A member 1)
- NUDT18 (nudix hydrolase 18)
- ORAI2 (ORAI calcium release-activated calcium modulator 2)
- PALM (paralemmin)
- PCDH1 (protocadherin 1)
- PIGH (phosphatidylinositol glycan anchor biosynthesis class H)
- PIM2 (Pim-2 proto-oncogene, serine/threonine kinase)
- PITPNM1 (phosphatidylinositol transfer protein membrane associated 1)
- PLA2G15 (phospholipase A2 group XV)
- PRDX2 (peroxiredoxin 2)
- RAB11FIP5 (RAB11 family interacting protein 5)
- RAD50 (RAD50 double strand break repair protein)
- RALGPS1 (Ral GEF with PH domain and SH3 binding motif 1)
- RBM19 (RNA binding motif protein 19)
- RETREG1 (reticulophagy regulator 1)
- RNF121 (ring finger protein 121)
- RNF24 (ring finger protein 24)
- RPL23AP32 (ribosomal protein L23a pseudogene 32)
- RSL1D1 (ribosomal L1 domain containing 1)
- SH3BP2 (SH3 domain binding protein 2)
- SLC6A8 (solute carrier family 6 member 8)
- SUPT20H (SPT20 homolog, SAGA complex component)
- TADA2A (transcriptional adaptor 2A)
- TAFAZZIN (tafazzin, phospholipid-lysophospholipid transacylase)
- TAOK1 (TAO kinase 1)
- TBC1D22A (TBC1 domain family member 22A)
- THBS3 (thrombospondin 3)
- THNSL1 (threonine synthase like 1)
- TP53I11 (tumor protein p53 inducible protein 11)
- USP22 (ubiquitin specific peptidase 22)
- USP36 (ubiquitin specific peptidase 36)
- WSB1 (WD repeat and SOCS box containing 1)
- ZC3H7B (zinc finger CCCH-type containing 7B)
- ZFHX2 (zinc finger homeobox 2)
- ZNF180 (zinc finger protein 180)
- ZNF76 (zinc finger protein 76)

Decreased expression (100):
GMCL1 LRRC37A2 PODNL1 F8 ZNF205 KCNF1 IKZF5 LRP5L GMEB1 SPIN1 PADI2 HSPA1L ATG9A PAQR3 OSGEPL1 ZNF254 SLC25A21 SH3GLB2 METTL2B NUS1P3 NPY1R SNHG20 MPDU1 ATAD3A WWC2
ODAD2 RAB3IL1 CDH18 EIF2AK2 SLC25A40 TOMM22 TESC RNF25 NR1H3 RFX7 TMEM38B ABCA5 ERF TRABD STX1A ENAH RGS17 CENPC EXOC5 KLHL25 SMU1 LOC202181 LIG4 MIS18BP1 CWC25
ACOT8 FGD1 DGAT1 SH2B3 ZNF211 MAPKBP1 RPAP2 WRN IFI35 HDAC4 TKFC IREB2 SLC41A3 CTDP1 PGPEP1 GAR1 SLC12A9 SLC35E3 MBTD1 ACYP1 LDAF1 OR7E47P SLC2A8 PIN1 UBE2D4
ZNF280D FUZ PYGB CGREF1 ATP8B1 TCTN2 TRIM32 CD82 PER3 ZW10 ROBO1 TRAPPC11 GPATCH3 SERTAD3 C1orf56 EIF2S3 SLC9A1 GNL3LP1 KIF13A LRFN3 VLDLR HOXC8 RASAL1 TAF1A ITGA2
